Organism: Homo sapiens
Source: Harmonizome dataset Tahoe Therapeutics Tahoe 100M Perturbation Atlas
Set type: drug perturbation
Association: gene-drug perturbation associations by differential expression of gene following drug perturbation
Measurement: gene expression by RNA-seq

Increased expression (100):
FBN1, DCBLD2, LOXL2, ABCA1, SOD2, FNDC3B, SPTBN1, COL3A1, PLAT, FLNB, TNIP1, AKT3, CD44, KCNMA1, TRIO, COL1A2, KLF7, THBS2, APP, NAV1, SEPTIN9, ITGB1, MYH9, DST, COL5A2,
HSPA5, PSD3, DPYSL3, DLG1, AUTS2, OGA, SBF2, GPC6, MYOF, YWHAQ, STAT1, PLOD2, ATP13A3, RNF213, PLEC, DENND5A, NAV2, FLNA, NHS, KDM3A, BHLHE40, SERPINE1, IQGAP1, LAMC1, ELL2,
SPTAN1, MB21D2, HNRNPU, SPAG9, HSP90AB1, AHNAK, CTSB, HUWE1, ANXA2, ERRFI1, CRIM1, ADAM19, ADAM17, PGK1, STC1, MARCHF6, ARL15, BNIP3L, PICALM, WWTR1, UBC, WAC, PALM2AKAP2, ABI1, XPO1,
P4HA2, PTPRJ, SSBP2, WTAP, ADAR, SLC22A23, AFAP1, HLA-E, SERPINE2, HELZ, ACTN4, UBE2H, ZEB2, FMNL2, RICTOR, SETD5, CLIC4, DYNC1H1, EGLN1, TMSB4X, AMPD3, WDFY1, P4HA1, GSK3B, TRIM22

Decreased expression (100):
CDH13, ADAMTS6, POTEF, KCNQ5, TMSB10, ABI3BP, GAPDH, SUCNR1, IGFBP3, MARCKS, CACNA2D3, EGFR, PFN1, SLC39A11, DCLK2, LMNA, FTL, MYADM, ACTG1, MAP1B, RPS6KA2, IFIT2, ZFP36L1, ABL2, HS3ST3A1,
EFNA5, MRPS6, P4HB, TIMP2, INTS6, FOSL1, FN1, DGKG, PRKAG2, PBX3, PCDH7, RND3, CHD9, FMN2, DIRAS3, MT2A, PEA15, RPL35A, IL7R, ARHGEF10, CSTB, EGR1, ANKRD30B, PKM, OR51B5,
ARL6IP1, RPL28, CTSD, HM13, RPS8, PPDPF, SPDL1, NAV3, SEPTIN7, SLCO1B3-SLCO1B7, CCND1, RPLP1, NSD1, TBCA, BIRC6, SORBS2, ADAM32, MDM2, MTDH, SEC61G, RPL37, VAT1, ASCC3, PIK3C2A, RIGI,
NUCB2, S100A11, KRT81, PSMB4, COL5A1, IARS1, NR1D1, DEPP1, AKAP9, AP3D1, HSPB1, PLXNA2, GDF15, IKBIP, PTPN14, RPS6, ERCC6L2, MBTD1, POMP, RACK1, GFPT1, VTI1A, ZBTB7A, DLGAP3, FLT1

Set: Rutin (trihydrate)_A-172
Rutin (trihydrate) perturbation in A-172 cell line (Tahoe Therapeutics)
